Organism: Homo sapiens
Source: Enrichr library Disease Perturbations from GEO
Set type: genes differentially expressed in disease samples or models against controls
Resource: http://www.ncbi.nlm.nih.gov/geo/

Up-regulated or higher (244):
AADACL3, ABRACL, ACSBG1, ACSM6, ADAMTS15, ADGRG7, ADGRL3, AGR2, AHSP, ALOX12P2, ALOX15B, ANKRD36BP1, AREG, ATF3, ATP12A, AWAT1, AWAT2, BDP1, BPY2C, BRI3BP, BTG2, C20orf203, CCL19, CCL5, CCN1,
CCN2, CDA, CHI3L1, CIMAP1B, CRAT, CST6, CTSW, CXCL10, CXCL9, CYP2E1, CYP4F2, CYP4F8, CYSLTR2, DACH1, DGAT2L6, DUSP1, EGR1, EGR2, EGR3, ELOVL3, ELOVL5, EMB, EPGN, ERAP2, ERRFI1,
FA2H, FADS1, FADS2, FAM153CP, FAM27E3, FAR2, FAS, FASN, FBXW10, FGFBP1, FLJ44896, FOS, FOSB, FOSL1, FSIP2, GAL, GALNT6, GBP3, GBP5, GLDC, GOLGA6L10, GSTM1, GSTT1, GZMK, H2AC15,
H4C14, HAO2, HBEGF, HLA-A, HLA-DQA1, HLA-DQB1, HLA-DRB1, HLA-DRB3, ICOS, IFI27, IFI44, IFI44L, IFI6, IGFL2, IGFL3, IGFL4, IGHA1, IGHD, IGHG1, IGHG4, IGHV3-48, IGKC, IGLJ3, IKZF3, INA,
INSIG1, IRX6, JCHAIN, JUN, JUNB, KLK6, KLRC4-KLRK1, KRT25, KRT27, KRT6A, KRT6B, KRT71, KRT74, KRT79, KRTAP10-11, KRTAP4-11, KRTAP4-2, KRTAP4-4, KRTAP4-6, KRTAP5-10, KRTAP5-11, KRTAP5-2, KRTAP5-3, KRTAP5-4, KRTAP5-8,
KRTAP9-8, KRTAP9-9, LAMP3, LCN2, LDLR, LINC01554, LOC100130876, LOC284581, LOC389834, LOC403323, LRRC37A4P, LRRC8B, MAFIP, MC5R, MGST1, MIR105-2, MIR21, MNMIP1, MSMB, MSMO1, MUC1, MUC16, MUC7, MYC, NFE2L3,
NKG7, NLRP2, NOD2, NPIPB9, NR4A1, NR4A2, NR4A3, OAS2, OR2A4, OR2T10, OR2T11, OR2T35, OR7D2, OSTN, OVOL1, PARP14, PDE6A, PER2, PGLYRP4, PIP, PLA2G2F, PLA2G7, PLIN2, PLK2, PM20D1,
PMAIP1, PNLDC1, PPT2, PTGS2, PTP4A1, RARRES1, RBP1, RCAN1, RND3, RNU2-1, RNU5A-1, RNU5E-1, RPL22L1, S100A2, S100A3, S100A7, S100A8, S100A9, SCFV, SEPTIN14P20, SERPINB3, SERPINB4, SIK1, SLC10A6, SLC15A1,
SLC20A1, SLC25A25, SLC26A9, SLC44A5, SLC6A14, SLC6A2, SLCO4C1, SNORA2A, SNORA50A, SNORD3D, SNORD56B, SOAT1, SOCS3, SPRR1A, SPRR1B, SPRR2A, SPRR2D, SPRR2E, SPRR4, STAT1, SVBP, TAS2R45, TCHH, TDRD12, THRSP,
TLCD4, TMEM45B, TNFAIP3, TNFRSF17, TRGV5, TRGV7, TRIB1, TYR, TYRP1, UBD, UGT2A2, WFDC12, XAF1, XCL1, ZC3H12A, ZFP36, ZIC1, ZNG1E, ZNG1F

Down-regulated or lower (356):
LIPE, HSPB6, GPC3, CFD, KRT31, CPA3, ZFHX4, ADH1B, KCND2, LRCH2, OXGR1, SORBS1, SIM1, KRTAP19-1, TNS3, CHRDL1, ZNF334, KRTAP11-1, FGF10, SPON1, SERPINB9P1, EFHD1, OLFML2B, MCAM, AOC3,
SLC7A8, PADI2, ALDOC, PRTFDC1, FBLN2, IGFBP6, CC2D2B, PRSS23, RHPN2, PTGIS, PLAG1, SEMA3D, CPED1, GFPT2, SULF2, CCDC7, DTNA, GALNT15, FAM106C, ITPR1, SCN7A, GPR158, ADGRA2, CASQ2, DES,
CETN3, PLAT, ITGB3, CYSLTR1, KRTAP7-1, FGFBP2, SPINK1, C18orf54, BTBD8, SFRP1, HBB, CADM3, VIT, GXYLT2, KRTAP19-3, ECM2, PYGM, HEPHL1, ZNF665, GYG2, C9orf152, MIR218-1, LHFPL6, C3AR1, DOK5,
SNORD116-21, PRUNE2, EFEMP1, PKHD1L1, CEACAM1, IGFBP5, SEMA3E, MIR145, SLN, F5, ABCC9, LMOD1, PROM1, KRT7, ANKRD20A2P, TAFA2, MYLK, EHHADH, NBEA, NBPF6, C1QTNF7, KCNIP2, CIDEC, GLT8D2, TNMD,
FXYD1, EPHA3, PHYHIP, KRT81, OSR2, MIR181B2, TBX3, PDGFRL, AQP5, CNN1, ANPEP, EGFL6, CKS2, IGKV3-20, PODN, ZNF826P, DNER, SRPX, PLIN4, SLC14A1, RPL23AP82, SCRN1, CAPN6, OLFML3, SGCB,
SLC12A2, HSD17B6, ACTG2, PCOLCE2, SGCE, MMRN1, LYZ, RECK, DSG4, CYBRD1, CTSL, LCE2D, MAP1A, CLDN8, GPAM, PDE5A, METTL24, KRTAP21-1, KRT19, CYYR1, STAC2, ITGA8, OLFML1, SORL1, PGM5,
MTARC2, ZNF415, MYOCD, PDLIM3, ZNF486, NCALD, RBP4, FMO3, CYP1B1, PSG7, NELL2, PLGLB1, COL6A5, ITM2A, GRIK1, MRAS, GABRP, PCDHB8, ANGPTL7, FLRT2, HOXC5, MFAP4, EYA1, PLSCR4, ZNF512,
POLR1HASP, FMO1, DCC, FNDC1, CNTN4, SNORD113-4, LOC157740, LYVE1, TMOD2, PRKAR2B, BMX, LDHB, INTU, NTRK3, FAM180A, YEATS4, TLR4, MYH11, ACSS3, PLOD2, ZNF667-AS1, FERMT2, NAALADL2, ATP1A2, TAF9B,
NNAT, OR5P3, KRTAP21-2, PGA3, SNRNP25, ACTA2, ZBED8, FAT4, RNASE6, TPM2, PTCHD3, WNT3, MYOC, NTM, SLC34A2, SCARA5, EPCAM, PSG4, TAGLN, MRGPRX2, RIDA, FABP7, ETV1, SLIT2, RUNX1T1,
SFRP2, LOC100131796, ELAPOR1, FGL2, NEXN, RERGL, GSTM5, NOVA1, MPDZ, THBS1, ZNF676, CALHM4, PRKG1, VCAN, FMOD, MIR99AHG, KRTAP8-1, H2BW4P, AGMO, SSPN, EPCIP-AS1, GLYATL1, AADAC, PLCB4, TRMT1L,
IGSF10, CMKLR1, HBA1, NRN1, NME7, HSD3B1, SYNPO2, NPY1R, THAP2, GLYAT, TBC1D8B, PDGFRA, BCHE, KRT34, LCE3D, CP, SIRAL2, MAOB, SLFN11, RPL36AL, ANGPTL1, GFRA3, NBPF12, MIR224, GOLGA6L6,
THNSL1, GPD1L, METTL18, PDE3A, ADRA1A, TTLL7, TSPAN8, LOC100996634, ZNF471, ANKRD20A1, FLNC, CAPZA3, CPS1, SLC27A6, SYNM, TM4SF18, LINC00665, CD36, PCP4, PCDHA5, NCAM1, ADHFE1, F10, KCNK5, GPRC5B,
TMT1A, PI15, SLC26A10P, PWAR6, ADH1C, MIR181A2, FBXL7, ZDHHC2, DPT, NID1, FILIP1, DDX43, GRB14, CHL1, RELN, TAS2R4, DDR2, MME, SESTD1, PMP2, CILP, MS4A2, SLCO1B3, CADM2, B3GALT1,
KCNMA1, HHIP, FABP4, H19, OR6B2, MYEF2, CMA1, GFRA1, COL14A1, CYP4B1, FHL1, GRIA2, C7, WDR17, FMO2, ZNF585A, KRT85, FBLN1, PLN, PLIN1, CUZD1, COL6A6, PCDH18, ADIPOQ, TAS2R43,
NOS1, TMOD1, WIF1, SULF1, RNASE1, GSTT2B

Gene list: epidermolysis bullosa simplex DOID-4644 human GSE28315 sample 711
Study: GSE28315
